Organism: Homo sapiens
Source: Enrichr library Disease Perturbations from GEO
Set type: genes differentially expressed in disease samples or models against controls
Resource: http://www.ncbi.nlm.nih.gov/geo/

Up-regulated or higher (407):
ROGDI DPYSL3 TEKT1 CXCL11 MMP23B CRIP1 CXCL14 GZMK SPATA20 COL14A1 IGHV4-31 MS4A2 HSD3B7 MFAP2 SNTN FABP4 PLPP2 CD52 MCEMP1 FLNA SERPIND1 TPSAB1 TEX14 SCG5 MZB1
SLITRK6 KANK4 COG7 TPPP3 CNTN3 CLIP2 FBP1 CCL19 IGHV1-69 ANO1 RENBP PNMA8A LY6E MX1 FOXJ1 UCP2 SFRP2 TPSB2 SCGB3A1 ZYX IGL LAMP5 SULF1 ZNF260 LRRC46
CXCL10 HCFC1R1 BNC1 IGHG2 CX3CL1 FBXO17 AQP5 PSD3 CENPB NTM FNDC1 FDXR ZMAT3 GREM1 VAMP2 TOP6BL SLFN13 ACOT4 NR1H3 BDKRB2 LOC100131564 SPI1 BSG SOX18 IL2RG
ASPN CALB2 PCP4 CLC IGLJ3 SCN4B RNF150 DCSTAMP IGFBP2 COL1A1 PLPPR4 NBL1 GXYLT2 ENC1 LOXL1 DNAH12 IGLV1-36 CXCL12 GRINA FCGR1BP FGG ICOS MYO18A FCRLB UPK3B
IGKV1OR2-108 CDH3 PLD3 CLMP LOC100290036 ITGBL1 EYA2 CFAP53 FOLR3 GPR87 FHL2 C8B C7orf57 MNS1 CYAT1 CCDC80 CCND1 HTRA1 CTHRC1 SLC47A1 TNNI2 LOC100510678 LOC100288656 PLEKHS1 LOC100287927
CARM1 PCSK1N CFAP126 CCL18 ITLN1 VEGFB PEX6 XIST FAM216B C1QB CCDC170 GGT6 CATSPERD EPHX1 ZNF618 CRISPLD1 SLC15A3 SYTL1 GJA5 ARHGDIA RAMP2 NUCB1 GPX8 PTGDS SYT8
LOC100506922 MARCO IGHA1 IGHV4-59 ARMC3 CXCL6 CCDC78 PTGFRN IGHV2-70 IFI44L AOC1 GAA COL15A1 CXCL13 MEOX1 LTBP2 RASGRP1 IGLV2-11 TENM4 COL8A2 IGLL3P MMP10 XAB2 KLHL13 GSTT1
FBLN2 IGHV3-23 MAGED4B ABHD14B LOC101927416 BPIFB1 CD68 COL6A2 DEFB1 MMP7 OASL PCDHB14 GAS6 CIMAP3 BGN CFAP276 ALDH1A3 IGHG1 HSPG2 GNAI2 ABHD15 BTBD2 MS4A8 ZBTB48 FBXL8
C1QA IGKV4-1 CLIC6 CAPS BMP4 CENPT RYR3 TSPAN11 POMZP3 SLC25A1 ELN C12orf75 ZBBX CABIN1 TMEM51 RSPH1 MDK TMEM213 HSPB6 IL13RA2 IGHV3-48 IGFL2 ACTN4 IGHD TMEM35A
LRRC17 DYNLRB2 CEP126 GPC5 SH3PXD2A GLYR1 EVL ADISSP THBS2 APLNR TP53TG1 KRT5 COL1A2 TMEM178A C1QTNF2 IGLV1-40 SULF2 PNPLA6 MUC5B PCK1 AEBP1 LOC100507455 SEPTIN1 LDOC1 CYP24A1
EOMES TGM1 ADAMTSL4 SF3A2 LCN2 OLR1 AQP3 RSPH10B CD101 PHLDA3 LOC100133862 COMP NPDC1 ACE TCEAL7 PYCARD SCGB2A1 SCUBE2 TRBC1 SPINK5 HCAR3 ZNF521 EGFEM1P FMO1 ARNT2
IGHM CCL5 PRSS2 CD207 CRACR2B RYR1 ZP3 PRSS12 EPHX2 ITGAL CD151 CLDN2 SELE OSR2 OGN NNT-AS1 LGALS9 GZMB VANGL2 LOC731424 LENG8 OAS1 VCAM1 IGFBP4 BCHE
IGKC ZMYND15 EFHB CDC42EP1 IGK ROBO2 IGDCC4 IGLV2-23 LSR GEM COL5A1 GGTA1P FFAR4 CD1A HOATZ SCARA3 TCIRG1 SFRP4 CTSW PRSS1 COL3A1 PRG4 LOC652493 THY1 CHCHD10
INHBA LSP1 MTA1 APOC1 GABBR2 CHI3L1 PAMR1 SAC3D1 IL32 NCEH1 LGALS3BP CFAP263 TBC1D10C TNFRSF17 SCGB1A1 SH3BGRL3 HOXC6 CHST9 ZNF580 COL10A1 CHRDL2 LRRN1 FHOD3 TMEM176A FAM81B
SPOCD1 RBP4 TSPAN15 WASH3P SPATC1L FSCN1 HS6ST2 CAPSL UBD CTSD MMP1 SPA17 TMEM190 CRTAM ISLR PPDPF IGKV1-5 CCDC74B GJB2 TMEM231 IGKV3D-15 SPAG6 COL18A1 PROM1 FCGR1CP
PKM CRLF1 CPZ PLVAP GALNT6 LOC100505764 CD24 RNF19B UGT1A10 SPMIP6 HLA-DQB2 DIRAS3 CCND2 FRZB CPXM1 CIMIP1 CD3E KRT17 MXRA5 CDC42EP5 IGHA2 SLAMF7 KRT15 S100A2 UGT1A4
ELMO3 MSLN EMILIN1 WASH2P IGLV1-44 LOC100508797 PCOLCE2

Down-regulated or lower (192):
ADGRG3, VNN1, IL1R2, BNIP3, AASS, SDR16C5, ACSL1, GRIA1, PTX3, MT-ND6, ACAT2, FGL1, MXD1, LOC100510692, ST20, VEGFD, TGFBR3, FHDC1, NAIP, H2BC8, SPTSSA, CXCR2, PROK2, TFPI, S100A8,
PGM5P1, CYP4Z1, SAMSN1, C3AR1, LINC00472, PFKFB3, LIFR, ADORA3, GPR84, USP9Y, LOC338620, ALKAL2, TMEFF2, FAM13A-AS1, HMGCS1, TMTC1, CCK, BTNL8, INMT, ORM2, CA4, LYVE1, CLEC2B, CLEC4D, SBDS,
IL18R1, SERPINA3, LMNB1, IP6K3, TXLNGY, HMOX1, STRAP, H2BC4, CLEC14A, EDNRB, HERC2P3, HMGCR, KDM5D, DEFA3, LOC100127886, ADM, SIGLEC10, GPIHBP1, ANKRD12, MAMLD1, CAVIN2, VNN2, GALNT15, PTPRM, SOD2,
TSPAN7, IL6, ADAMDEC1, GKN2, VMP1, ST6GALNAC3, THBS1, ITGA10, CDH13, H2AC6, MMP8, RC3H1, STARD13-AS, MCCC1, CLDN5, ANKRD20A3P, TIMP3, PELI2, CLDN18, NUDT16, RNASE2, FPR2, ANKRD20A2P, HIF3A, ACADL,
ORM1, RESF1, SAA2, PEBP4, AGTR1, PRR16, RGL4, AOX1, CBS, CD177, CHI3L2, MT1M, ANGPTL1, DEFA4, CTH, TMSB15A, FMO5, APOBEC3A, CCNL1, EMP1, RPS4Y1, F8, SOCS2, ZNF385B, SLC7A11,
SLC39A8, SCN7A, CLEC4E, GPX3, LEAP2, SPARCL1, RIPOR2, SYTL5, IDI1, LMO7, ID1, MGAM, SRPX, LOC653513, GPM6B, MAOA, LOC100288985, MGAT4A, SNORA21, PTPRB, LRRC32, FAM107A, CXCL8, PTPRG, NR5A2,
NCOA3, CCN5, OLAH, MYCT1, MGST1, TLR2, OLFM4, LOC100093631, HSD17B6, ETS2, CSF3R, DDX3Y, EIF1AY, LOC729218, IL18RAP, RNF182, PKHD1L1, S100A9, PLA2G1B, H1-2, ATP13A4-AS1, S100A12, NECAB1, FIBIN, OMD,
TMEM71, FRG1BP, HSPA1B, RXFP1, CAB39L, BTNL9, TIMP4, TMEM41B, CD163, NAMPT, PTPN12, SLC6A14, FKBP5, EPB41L5, MMRN1, LRRTM2, CCDC141

Gene list: idiopathic pulmonary fibrosis DOID-0050156 human GSE24206 sample 869
Study: GSE24206
